GSE48812 9 V 6 SULFORAPHANE HUMAN
Homo sapiens, Enrichr library RummaGEO DrugPerturbations 2025

Study: GSE48812
Set type: genes differentially expressed after treatment with a drug or compound
Resource: https://rummageo.com/

Up-regulated or higher (732):
AADAT, AAK1, ABCB6, ABCC1, ABCC5, ABHD3, ABHD4, ABITRAM, ACD, ACER2, ACSL1, ACTRT3, ADCY4, ADIPOR2, AEN, AGO3, AHCYL2, AHSA1, AKAP17A, AKAP8L, AKIRIN1, AKIRIN2, AKR1C1, AKR1C2, ALDH3A2,
ALG2, ALKAL2, AMMECR1L, ANKRD11, ANXA7, AP1G1, AP3M1, AP5B1, AP5Z1, APTX, ARCN1, ARFGAP2, ARFGAP3, ARFIP2, ARHGAP17, ARHGAP19, ARHGAP35, ARHGAP9, ARID1A, ARIH1, ARL8B, ARMCX3, ARRDC4, ARSF, ASB8,
ASNS, ATF3, ATG16L1, ATG4A, ATP6V0A1, ATP6V1B2, ATP6V1G1, ATP6V1H, ATPSCKMT, ATXN1, AZIN1, AZIN2, B4GALNT1, BAG3, BAMBI, BANP, BAZ2A, BCL10, BCL11B, BCL2L13, BCL9, BCO2, BEST1, BRD1, BRD2,
BRD8, BRF2, BRIP1, BSDC1, BTBD7, BTN2A1, C4orf54, CACYBP, CAMK2N1, CASP4, CASTOR2, CBR3, CC2D1B, CCDC117, CCDC121, CCDC127, CCDC163, CCNG1, CCNI, CCT4, CCT5, CD28, CD59, CDAN1, CDC37L1,
CDKN1B, CDPF1, CDS2, CEBPG, CENATAC, CEP20, CEPT1, CFAP73, CHMP5, CHORDC1, CHPF2, CLASP1, CLCC1, CLCN3, CLEC4A, CLIC4, CLIP4, CLK3, CLN8, CLU, CNOT4, CNST, COL5A2, CPEB2, CPEB3,
CPEB4, CREB3L2, CREBBP, CSNK1G1, CSNK2A2, CTSK, CTTN, CUX1, CYB5D2, CYP4F11, CYTH2, DAPK3, DBNDD1, DCAF5, DCAF8, DCP1A, DCTN5, DDX27, DEDD2, DGCR8, DLG5, DNAJA1, DNAJA2, DNAJB1, DNAJB11,
DNAJB2, DNAJB4, DNAJB6, DNAJC16, DNAJC25, DNAJC3, DNAJC7, DNAL4, DOLPP1, DPF2, DUSP3, DVL3, EAF1, EARS2, EGF, EIF1AD, EIF1B, EIF2AK3, EIF2S2, EIF4G2, EMC7, EML6, EP300, EPM2AIP1, ERMAP,
ERN1, ERP44, ESRP1, EWSR1, EYA3, F11R, FAF2, FAM120AOS, FAM177A1, FAM193A, FAM193B, FAM219A, FAM219B, FAM43A, FBXO30, FECH, FGFR3, FHIP1B, FHIP2A, FKRP, FLCN, FLYWCH1, FNIP1, FOSL2, FOXD4,
FOXJ3, FTH1, FURIN, FXR1, FXR2, FZR1, GABARAPL1, GABPB1, GABPB2, GARS1, GCLC, GCLM, GDF15, GIGYF2, GKAP1, GMEB2, GNB1, GNPDA1, GOLGA2, GOLGA3, GOLPH3L, GOLT1B, GOSR1, GPATCH3, GPN1,
GPNMB, GPR107, GPR158, GPRASP2, GPX2, GRHL1, GRSF1, GSR, GTF2E1, GTF2IRD2B, GTF3C3, GTPBP2, H2BC12L, HADHB, HAPSTR1, HBP1, HIPK2, HIVEP2, HJURP, HMOX1, HOXC13, HSD17B7, HSP90AA1, HSP90AB1, HSPA13,
HSPA14, HSPA1B, HSPA1L, HSPA4, HSPA5, HSPA6, HSPA8, HSPB8, HSPD1, HSPH1, HTRA3, HYOU1, ID1, ID2, IGHMBP2, IKBKG, IL6R, IP6K2, IRAK2, ISCU, IST1, ITM2B, ITPKC, JAKMIP3, JKAMP,
JMJD6, KAT6B, KBTBD2, KCMF1, KCTD10, KCTD5, KCTD6, KDM2A, KDM4A, KDM5B, KDM6B, KEAP1, KIAA0513, KIAA1217, KIAA1958, KIF1B, KIF4A, KLF9, KLHL12, KLHL18, KLHL21, KLHL25, KLHL27, KMT2D, KMT5A,
KPNA1, LAMC1, LATS2, LEMD3, LGALS8, LIN52, LMTK2, LPIN1, LPXN, LRIF1, MACIR, MAFG, MAFK, MAGT1, MAML1, MAN2A2, MAP1LC3B, MAP3K13, MAP3K14, MAPK14, MARK3, MATCAP2, MAU2, MBD1, MCFD2,
MCL1, MDM2, METTL16, MFAP3L, MFSD11, MGST1, MICU1, MKRN1, MLLT11, MMADHC, MOK, MON1B, MORF4L1, MORF4L2, MPZL3, MRNIP, MRPL18, MSMO1, MTERF4, MTFR1, MTHFD2, MTHFR, MTHFSD, MTMR11, MTMR3,
MVD, MXD1, MYO7B, MYT1, NAA20, NADK, NAIF1, NAP1L2, NAT8, NCOA7, NDEL1, NECAP1, NFKBID, NFX1, NKG7, NMNAT1, NPEPPS, NPLOC4, NQO1, NQO2, NR2C2, NRDE2, NSFL1C, NT5C2, NUFIP2,
NUP153, NUP93, NUPR1, NXF1, NXPE3, OR4P4, OR6C74, OSBP, OSER1, OSGIN1, OSGIN2, OSTC, OTUD5, OTULIN, P2RY6, P4HA1, P4HA2, PABIR1, PACSIN2, PANX2, PCDHB16, PCID2, PCYT1A, PDIA3, PDIA6,
PELO, PHC3, PHF1, PHF23, PHF8, PHGDH, PHLDA3, PI4KB, PIF1, PIGH, PIP5K1A, PIR, PKNOX1, PLA2G6, PLAA, PLEKHM1, POFUT2, POLE, POLH, POLR3C, PPARD, PPID, PPM1D, PPM1M, PPME1,
PPP1R15B, PPP2CB, PPP2R2C, PPP3CA, PRDM4, PRDX1, PRG2, PRICKLE1, PRKAB1, PRKD2, PRNP, PRPF38A, PRRG4, PSAT1, PSEN1, PSMA1, PSMB1, PSMD1, PSMD10, PSMD11, PSMD6, PSPN, PTGES3, PTGR1, PTP4A2,
PWWP3A, PYDC1, RAB12, RAB1A, RAB24, RAB2B, RAB3GAP1, RAB5B, RAB7A, RABGAP1, RAD54L2, RAP2B, RBBP5, RBM22, RBM23, RBM3, RBM39, RBM4, RBM5, RCE1, RCN1, RDH10, RDH11, RFFL, RFPL2,
RGPD1, RHBDD1, RHEB, RIC1, RNASE1, RNASE3, RNF103, RNF103-CHMP3, RNF11, RNF114, RNF14, RNF144B, RNF146, RNF169, RNF19B, RNF24, RPN2, RRAGC, RRBP1, RSRC2, SAMD4B, SAMTOR, SARAF, SART3, SCPEP1,
SDSL, SEC11C, SEC14L1, SEC22B, SEC23B, SEC24D, SEC31A, SEC61A1, SEL1L3, SELENOK, SEMA6A, SENP5, SERINC1, SERINC3, SERINC5, SERP1, SERTAD1, SERTAD2, SESN2, SETD1B, SETD5, SFPQ, SGSH, SH3BP4, SHC1,
SKIL, SLC12A7, SLC1A4, SLC22A23, SLC22A5, SLC26A1, SLC26A11, SLC31A1, SLC33A1, SLC35B1, SLC35G1, SLC38A1, SLC39A7, SLC39A9, SLC3A2, SLC48A1, SLC4A1AP, SLC6A9, SLC7A11, SLC9D1, SMAD1, SMAD9, SMCR8, SMIM10L1, SMIM14,
SMIM20, SNAP23, SNIP1, SNX19, SNX3, SOCS6, SOD1, SORBS1, SP140, SPATS2, SPHK2, SPRED3, SPRING1, SPRY4, SQSTM1, SREK1IP1, SRFBP1, SRP14, SRP68, SRPRB, SRSF3, SRSF4, SRXN1, ST13, STAT3,
STBD1, STIP1, STK40, STOX2, STX3, SUPT6H, SYNRG, SYVN1, TAF7, TBC1D3L, TBXAS1, TCEAL7, TCP1, TCTN1, TENT4A, TENT4B, TERF2IP, TES, TET2, TFE3, TFG, THAP1, THRAP3, THSD4, TIAL1,
TIGAR, TIMM44, TLK2, TM2D3, TMC1, TMCO1, TMED10, TMED2, TMEM135, TMEM242, TMEM254, TMEM263, TMEM39A, TMEM40, TMEM41B, TMEM59, TNFRSF10A, TNFRSF10B, TNFRSF10D, TNFRSF1A, TNFSF4, TNKS, TNPO3, TOR1AIP1, TOX4,
TP53INP1, TP53INP2, TPD52L2, TRIM16, TRIM26, TRIM27, TRIM4, TSC1, TSHZ1, TSPYL1, TSPYL2, TSPYL4, TTC17, TTC39B, TUBB3, TUFT1, TULP3, TXLNA, TXNRD1, TYW3, UBAP1, UBB, UBE2B, UBE2D3, UBE2H,
UBE2O, UBE3B, UBE4B, UBN2, UBQLN1, UBR4, UBTF, UFD1, UGDH, ULK1, UNKL, USP40, USPL1, UTY, VAPA, VCF1, VCP, VEGFA, VEGFD, VMA12, VPS37A, VPS39, VSIG2, WARS1, WASHC2A,
WBP2, WDR26, WDR91, WHAMM, WHRN, WIPF2, WSB1, WTAP, XPC, XPOT, YARS1, YPEL5, YWHAG, ZBED6, ZBTB2, ZBTB40, ZBTB43, ZBTB48, ZBTB5, ZBTB7B, ZC3HAV1, ZCCHC10, ZCCHC2, ZCCHC8, ZDHHC7,
ZFAND2A, ZFAND3, ZFAND5, ZFAT, ZKSCAN2, ZKSCAN5, ZMAT3, ZNF143, ZNF175, ZNF212, ZNF229, ZNF263, ZNF275, ZNF3, ZNF317, ZNF319, ZNF426, ZNF436, ZNF473, ZNF532, ZNF654, ZNF664, ZNF705G, ZNF746, ZNF747,
ZNF75D, ZNF79, ZNF791, ZNF862, ZRANB1, ZSWIM7, ZZEF1

Down-regulated or lower (696):
KCNG1 ANKRD13D RCC1 MLLT6 NPFFR2 ZCCHC24 CPA4 IRF3 SLC52A3 LRRC45 FOXP1 PLEKHA7 KHK MEX3A FBH1 SMARCC2 HAGHL APEX2 ZNF589 ZNF367 YEATS2 CYP2J2 MAFB NR2C2AP EHMT2
TERT TIPIN HEATR1 C6orf132 NR2C1 GLCE SLC2A4 PLD2 INPP1 GINS1 CTPS1 ENTR1 PIK3C2B PLPP1 TMEM120B TESC MCM7 PLEKHG2 PLCB3 SIX1 PTPN14 TCEAL8 RGS19 DNMT1 RALGDS
DUOXA1 NAV1 VWF CLDN8 EPPK1 ACACB DUSP4 UCK2 JCAD APLN TRIM47 ADAMTS7 SRGAP2 CCDC141 DIMT1 CHST10 NANP RALGAPA2 AMIGO1 DMRT2 NOP16 DDX11 MSTO1 JAG2 HCN4
TBC1D8 AFG3L2 ACTR5 TBC1D1 NCR3LG1 AMOT PELI3 TDP1 ASPNAT AK4 FRY PODXL LRFN1 PGP GTPBP3 PARP10 SCLY MCM3 SEMA3G DSPP PCNA CACNB3 ADAMTSL2 ADCY1 RECQL4
TIMM8A UBE2G2 RASSF4 FAM184A BHLHE40 OGFR HES4 FAM86B1 PRR15L RAB29 HOOK2 RAB3IL1 ADORA1 GPC2 KLF11 LRSAM1 RAD54L PTPN22 ALDH1B1 NR3C2 ZDHHC8 FHOD1 ATP10A NARS2 RASSF3
MINDY4 SLC29A1 EFNA5 FYRD1 FSCN1 MYBBP1A TRMT2A RANGRF SLC1A1 ARNT2 DUS1L TPST2 AMACR VAX2 SLC9A2 UBE2Q2 SHROOM2 GVQW3 PPFIBP2 ASB13 AGAP3 THEM6 KCNJ12 SLC25A29 DPH2
EHD1 ELMO3 MTFP1 SLC35F2 KRT73 VLDLR FKBP5 TSR1 PLCG1 SLC7A2 GINS3 UTP4 EEF2K URB1 MS4A6A TDRD7 CHST12 LAMA5 RFX2 PFAS NOLC1 CA12 PNMA1 PTK6 DUSP9
CNKSR2 UGT2B11 DLX1 TMEM201 NR1D1 HIP1 DKC1 TRIM68 TEX2 KIF13B BIRC3 SUGP2 UTP6 CARMIL1 RHPN2 TRIM25 F2RL1 PLEKHN1 TNFSF10 CLMN SLC37A4 GEMIN4 CAPN15 GPR37 CDC25A
HILPDA MAOA APOL3 GRK1 ZNF850 AKNA NCEH1 SLC16A3 PTK2B KIF21B PRMT6 SPTBN5 BCL2L11 ARHGEF19 SLAIN1 TFDP2 UBL4A CYB5D1 ARRDC2 PACSIN1 RAB20 ECI2 LONRF1 CTPS2 C2orf72
ARHGEF10 ACOT9 FAM246C CTDSPL EIF2AK4 RBMXL1 LRRC10B TWIST1 POLR1G ERCC6L PHLDB1 MTAP TNFSF15 KLHL17 WNT10B FZD4 PAQR4 INAVA CGNL1 WWC1 APOL2 PTPN6 CTC1 AFF3 JARID2
CORO2A MTOR NKD1 PNMA6A MYO19 LRIG3 ALDH1A3 ADSL FLAD1 AGRN ACOD1 TANC2 ZNF93 KLK2 DTX4 GREB1 NTHL1 KLHL35 CARD10 CHRNA2 TMEM60 SLC39A8 PARP9 ZMYND19 CENPB
TIPE1 CPSF1 OPLAH DEF6 PSD3 DNAAF2 MCF2L INHBB MAF LHX2 ELOVL2 GYG2 NR2F2 REXO4 TRIM65 CHDH EGFR CEP131 PRKCD IGSF9 EDA ANKS6 ITPKB DIS3L ZHX2
L3MBTL3 DHDDS NOP14 HLF KSR2 REPS2 BCL2 AATF RETREG1 AREG SORBS2 ZNF827 THNSL1 DRICH1 RRP1B PKNOX2 ARHGAP6 ESRRA GADD45B LAMA1 GPC4 ZBTB47 B4GALNT4 DOP1B UTP18
MYCL GJD4 ADAT1 MTHFD1 ZWINT COQ8A ELFN1 ACTL10 STK10 TFAP4 DHX37 TCOF1 MICAL1 FEN1 PDE4D C17orf58 SPIRE2 VASH2 C4orf46 NOP56 SFI1 POLR1E ABLIM1 RSAD1 IFT140
CCND1 CAMKK2 IFNAR2 RAP1GAP2 IVNS1ABP CHEK2 GLUL TOE1 EXOSC2 DHODH TNS2 PPY AHNAK2 DCAF16 RNF144A ARHGAP28 RHBDF2 DDX28 OR51C1 UBAP2 RFC4 SIPA1L1 FCHSD2 DAGLA MLPH
PDCD2L PDZRN3 TEAD4 RIPOR2 HOXA10 GPSM1 MPP3 ALKBH2 C14orf132 SH3PXD2B BLM SNX21 FAM174B USP43 ST6GAL1 PDE9A CCDC137 RAD51 RBBP8NL NOTCH2 BEND3 RAB11FIP4 DNAJC22 CCM2 FRAT2
SNAPC4 UNG RFX6 PFKFB3 B4GAT1 MKNK1 TRERF1 GDPGP1 CDC42EP5 RPUSD1 ZNF737 CCDC86 JAG1 DVL1 NFKB2 CDCA7L MSH2 INO80E MYD88 HEATR3 PDCD11 SLC43A1 SLC25A12 FBXL16 PMM2
DTX3L SFXN2 MICAL2 TJP3 NR4A1 METTL8 RFXAP CCDC88C ADH1C DNMT3B MAPK12 EHD4 FAM89A MRPL17 PPIF OAS3 SMYD4 MYZAP SREBF1 KDM2B LPAR3 HES6 CYTH1 KAZN RTKN
NEK6 SPOUT1 ELL3 MAML3 PXDN ETNPPL KLHL29 EIF2B2 STC2 TBC1D4 SLC19A1 DUT LENG9 DISP2 MARCKS ARL4D LRRC20 RRS1 TPM1 ARSG ARAP1 TNFRSF19 LDHA IFFO2 TELO2
CHCHD4 NOD1 TIGD5 SPPL2A SPC24 POLD1 YWHAH AHNAK STN1 FLNB GUCY1B1 MCM10 ACD ZNF385B TFDP1 PPL BCAR3 GEMIN5 MRPS25 OSBPL5 SYTL5 UTP14A EPHA1 SLCO5A1 RBBP9
PKMYT1 SYTL4 SMCO4 HAUS5 HELZ2 CHAF1A CORO1C VDR MSH6 BRME1 RNF122 BDH1 SLC25A19 CNKSR3 RBMX LTBP4 MFSD2A SAPCD2 ITGA2 PSEN2 WDR90 ANKRD16 CDT1 NCAPD3 IRS1
OTULINL KNOP1 ZNF697 PKP2 INF2 SEMA4B BEND4 CAMKK1 ZMIZ1 ADAMTS12 ZBTB42 MLXIPL PRMT2IP SH2D4A RFWD3 GNAZ CYB5A LRRC3 VIPR1 PPM1H PACSIN3 GALT C1orf21 NFIA CDCA7
SHANK3 GCNT1 ATAD3A CHD4 PATZ1 RDH13 BICD2 DTL PLEC TEDC2 TLN2 MMP15 RUNX2 ANKRD13B SH3BP2 PRIM1 GMNN PPARGC1B CGN RAB26 CHAC1 ASF1B PLEKHA2 C2CD2 NUP155
BAHCC1 MRPS26 NRARP KLF13 MCM4 GPR161 MID1IP1 SCO2 KIAA1671 YDJC TLE1 H1-0 TONSL RAD51D ALPK3 MEGF6 FANCE CDC14A PLEKHG3 LRRC47 PRKCH DCLRE1B SGSM1 ZNF618 NREP
NSMCE4A RRM2 MRM1 ARHGAP8 CMC2 EEIG2 SCN4A SPDEF NCAPH USP18 TM4SF1 PRMT7 E2F2 LMNB1 WDR3 CAMSAP1 SURF6 ARRB1 TSPAN11 MINK1 MESP2 AKAP1 ABTB2 EPHB4 TMEM63A
GRIN2A ELF5 BRI3BP BOP1 WDR74 VSIG10 TNFAIP8 TMEM69 WNT9A ENDOD1 DCAF4 TCHH DHRS2 TMEM100 SPTBN2 GRTP1 PHC1 PLA2G4F CHTF18 PRAG1 ZNF775 LNX1 TRIP13 IGSF9B OSGEPL1
ESRP2 MOV10 ANAPC2 PAX9 NKX3-1 ERBB2 NOL3 ADCY8 PARP12 RMND1 NBEAL2 ABHD17C TBC1D25 IKBKE ZNF232 AFAP1 TMEM187 IMPDH1 TIMM9 EPS8L2 CCDC85B CYTH3 TTYH2 PER1 POLR1B
NOA1 WNT7B RIMS1 SRCIN1 CXXC4 COBL PRR5 MAP2K6 LARGE2 TMEFF2 UMPS CABLES1 SOX9 SLC29A2 FBXO41 UHRF1 WDR76 ARK2C MOGAT2 TSEN54 TOX3
